Silenced gene: ANP32B
Species: Homo sapiens
Database: CM4AI KOLF21J CRISPRi Gene Perturbation Atlas, Harmonizome

Up-regulated genes (262):
AAR2 ABCA13 ABCA4 ABCB1 ABCG8 ACBD6 ADAM21 ADAMTS3 ADCY5 ADGRD1 ADH6 ALX1 AMHR2 ANGPTL5 ANKRD62 ANKRD7 APLN APOL1 ARCN1 ARGFX ARHGEF37 ARID1B ARR3 ARRB1 ASB11
ASB9 ATP6V0D2 B3GNT6 BAALC BRINP3 C11orf96 C12orf42 C22orf42 CABCOCO1 CASQ2 CATIP CATSPER3 CBX8 CCDC185 CCDC198 CCDC60 CCL22 CDHR4 CEBPA CELA3B CFAP45 CFB CLCNKA CLDN34 CNTN6
COL23A1 COLEC10 CRB1 CRTC2 CRYGN CSMD2 CTNNBIP1 CTU1 CTXN2 CTXND1 CXCR5 CYP1A1 CYP26B1 CYP4A22 DAPL1 DDX4 DECR2 DEFB107B DLL3 DQX1 DRD1 EPGN EPO ERVW-1 F5
FABP12 FAM151A FAM228A FIMP1 FMNL3 FOXD1 GALP GARIN5B GHITM GIP GOLGA6D GPATCH11 GPR68 H4C4 HKDC1 HLA-G HS3ST2 HTR1E HTR6 IGFBP1 IHO1 IL16 IL17B INSYN1 IRX3
ISCU ISL1 ITGAL KANSL1 KCNAB3 KCNH3 KIF19 KISS1 KLHL18 KLK3 KRABD2 LCN12 LCORL LDHC LGALS12 LGALS4 LGSN LIPG LOC122526780 LRRC15 LRRC38 LTBP4 MAGEB17 MAPK11 MDFIC2
MEIS3 MEP1B MIA MIF4GD MINAR2 MKRN3 MOV10L1 MTMR6 MUCL3 MUSTN1 MYADML2 NIPAL1 NKX6-2 NLRC3 NOBOX NR0B1 NR1D2 NR1I3 NSFL1C NTN5 OOSP3 OR10A2 OR10G4 OR13A1 OR2AG1
OR4M2 ORAI1 OTX1 PADI6 PAPOLB PCDHB6 PCDHGC5 PCGF2 PCSK1N PDC PDPR PIK3C2G PKNOX2 PKP2 PLEKHG7 PORCN POTEA POU2AF1 PRAM1 PRSS21 PRSS58 PRTN3 PTGER3 PTGIR PTH1R
PTPRC RAB14 RAB25 RARA RBBP8NL REM2 RIMBP2 RNF17 RSPH10B RSPO3 SAMD5 SCARA5 SCNN1D SDR16C5 SIRAL1 SLC12A3 SLC22A24 SLC22A9 SLC23A1 SLC2A3 SLC2A9 SLC44A4 SLC49A3 SLC4A1 SLC6A13
SLC7A4 SLC7A8 SLITRK1 SNAP25 SPATA22 SPDYC SPDYE6 SPHK1 SPMIP9 SSMEM1 ST6GALNAC3 STING1 TAS2R19 TENT4A TEX101 TEX19 TEX29 TGM5 TH THSD1 TIGD3 TM4SF19 TMEM179 TMEM219 TMEM225B
TMEM229A TMEM235 TMEM86A TMPRSS11F TMPRSS12 TMPRSS3 TOMM70 TOPAZ1 TPBGL TPX2 TRAPPC6A TREML4 TRMT13 TRPV5 TSEN34 TSKS TSPAN19 TTK TTLL13 TTLL4 TULP4 UBE2NL ULBP1 UNC93A UPK3B
VTCN1 WBP2NL WIZ ZBTB42 ZC3H11C ZDHHC13 ZFAND4 ZIC3 ZNF257 ZNF705D ZNF791 ZXDC
